BRD-K49865102_PD-0325901_MDAMB231_24_h_0.04_um
Homo sapiens, Harmonizome dataset LINCS L1000 CMAP Signatures of Differentially Expressed Genes for Small Molecules

Set type: small molecule perturbation
Association: gene-small molecule associations by differential expression of gene following small molecule perturbation
Measurement: gene expression by L1000 assay

Increased expression (34):
RCAN1, FILIP1L, CTSZ, FBN2, TUSC3, OXTR, GSTM3, MYL9, KIF2C, BTG1, SLC7A11, HSPB8, NFKBIA, MCAM, TPM1, STAT3, MAGEA3, CRYAB, SIRT3, MFAP5, DNAJB2, CLU, SLC30A1, BAMBI, EFEMP1,
ARID5B, HBB, KRT19, RHOB, SRGN, TACC1, 1060P11.3, FOXO1, SSPN

Decreased expression (40):
- AZGP1 (alpha-2-glycoprotein 1, zinc-binding)
- NPTX2 (neuronal pentraxin 2)
- SLC27A2 (solute carrier family 27 member 2)
- CAST (calpastatin)
- SPATS2L (spermatogenesis associated serine rich 2 like)
- MYO10 (myosin X)
- EREG (epiregulin)
- PLAUR (plasminogen activator, urokinase receptor)
- SRD5A1 (steroid 5 alpha-reductase 1)
- STX1A (syntaxin 1A)
- PHLDA1 (pleckstrin homology like domain family A member 1)
- GALNT12 (polypeptide N-acetylgalactosaminyltransferase 12)
- GDF15 (growth differentiation factor 15)
- FOSL1 (FOS like 1, AP-1 transcription factor subunit)
- TMEM158 (transmembrane protein 158)
- DUSP6 (dual specificity phosphatase 6)
- CHN2 (chimerin 2)
- PHLDA2 (pleckstrin homology like domain family A member 2)
- SPRY4 (sprouty RTK signaling antagonist 4)
- SCEL (sciellin)
- ETV1 (ETS variant transcription factor 1)
- MLPH (melanophilin)
- DUSP4 (dual specificity phosphatase 4)
- TRIB2 (tribbles pseudokinase 2)
- MUC5B (mucin 5B, oligomeric mucus/gel-forming)
- SERPINE2 (serpin family E member 2)
- CXCL9 (C-X-C motif chemokine ligand 9)
- MALL (mal, T cell differentiation protein like)
- MAP4K4 (mitogen-activated protein kinase kinase kinase kinase 4)
- CPVL (carboxypeptidase vitellogenic like)
- CCL19 (C-C motif chemokine ligand 19)
- INTS6 (integrator complex subunit 6)
- KCNN4 (potassium calcium-activated channel subfamily N member 4)
- TGFA (transforming growth factor alpha)
- NR4A2 (nuclear receptor subfamily 4 group A member 2)
- PLAT (plasminogen activator, tissue type)
- AQP3 (aquaporin 3 (Gill blood group))
- SPRY2 (sprouty RTK signaling antagonist 2)
- CCND1 (cyclin D1)
- EIF5A (eukaryotic translation initiation factor 5A)
